TMEM82
Homo sapiens, Harmonizome dataset CM4AI KOLF21J CRISPRi Gene Perturbation Atlas

transmembrane protein 82 (NCBI Entrez Gene Database, 388595)

Set type: gene perturbation
Association: gene-gene perturbation associations by differential expression of gene A following perturbation of gene B
Measurement: gene expression by RNA-seq

Increased expression (273):
ARSF GPR101 IL2RB SULT6B1 PGBD4 CLEC14A ITGB1BP2 ATG4A ATP1A4 MYL5 GATA3 CDRT15 S100A5 DPPA3 LRRC72 NPIPB8 OTUD6A BRINP3 WDR93 GNAT2 C1orf146 DLK1 GLRA3 DNASE1 CD68
NPDC1 TBX10 RNASEL TGM4 TGM2 SPNS3 NELL1 LEAP2 EIF3CL SPRR2F SLC28A1 TSKS CD80 ZNF534 PPP1R3C MSANTD1 FXYD3 TMEM190 ANKRD30B NXN ASCL3 LPO POPDC2 TMPRSS6 SHISA3
TRAF3IP3 MST1R ASB11 MSX2 SLC6A2 SLC5A7 FAM167A FAM167B FAM180A WDR87 SLC26A7 PI15 LIPH SCN2B FLT3LG S1PR1 LILRA4 PEX12 TNFRSF18 ZBTB16 IRF5 TLE6 PTPRB TM6SF2 FAM90A11
NDRG1 SBK2 CXCL17 SLC16A11 PRELP FGL2 GDNF C1QL3 ASPA SEMA3G GPR20 ADAD2 CCDC85A SPINT3 TACR2 TGFB3 PGLYRP1 BMP8B PAX8 RAX TMEM244 MILR1 TMEM151A PNMA5 SIRPB2
CXorf65 C1QL2 OR2J3 KCNJ8 DSG3 HCRTR2 MMP3 ZCCHC12 H3-7 GDPD4 SIGLEC10 H3C13 MYL7 LOC124903233 NR5A1 TMEM31 CTSO CD27 RGS4 DOCK1 MINDY4B KLK12 PCDHA13 KLK7 CHRNA6
PTPN22 ITGA11 CCNP IGSF6 H4C13 IHO1 ARL9 FLRT3 CDH26 PFN4 FAM151A TTC22 TEX26 ADRA2B ZPBP SPMIP3 GJC3 GOLGA8K CCDC177 CIROZ CFB CCNA1 LAMB4 CLEC1A CFAP126
NYX LINC02798 PNMA8C PRRT1B CLUL1 TSPAN19 RASA4 RIN1 HLA-G WFDC6 CERCAM PAG1 KRT15 TBPL2 IL13RA2 APOF VN1R1 SPTBN5 PNLIPRP3 KCNK2 PROP1 ST6GALNAC1 PLA2G4E PLA2G4D VTCN1
SCN3B MSC SUN2 SHOX RHCG NTSR1 PLN OR13A1 TRPC7 SCGB1A1 DKKL1 AHDC1 OPRK1 APOC2 CD248 LOC122539214 HUS1B EMP1 C2CD4D CRHR1 GPRASP3 ALOXE3 SEC14L3 SSC5D ALPG
TDRD10 CTAGE15 TNN SLCO2A1 RAG2 EFNB1 PCDHGA9 MRPS18A TMOD1 ZNF540 MISP3 GOLGA6B RTL5 CHCHD7 MRPS18B CCAR2 PMFBP1 ARL13B ZNF649 BAALC PTCH2 RUSC1 KLHL17 UBE2A CREBBP
BRD3 SLC35E2B RGN SCP2 ZMYM2 ACSM6 PICK1 ACAD9 ARHGEF17 KCNMB2 GINS3 HEBP1 RET HINT1 COPA P2RY14 ANKAR MEN1 CCNT1 DYNLT1 KCTD12 VPS13B C9orf85 SRGAP2C DNAJB2
SALL3 USP37 PIAS1 LRRC9 ALDH5A1 SLC29A2 PLAGL1 FAM20C HVCN1 LRGUK NFATC2 IDE ATG10 ZNF180 CYCS SLC25A37 GCNA CANT1 AGRN RNF212 CCDC91 TSR1 ITGAV

Decreased expression (139):
FRZB, RBM48, SOD3, ZNF256, MTMR9, STYK1, SNX6, JMJD4, TMEM14B, LHCGR, UMPS, NRK, PTGES3L, SLC13A4, RUNDC3A, CCDC157, BCDIN3D, RASIP1, SPA17, TNK1, APOL2, GPR157, ZNF214, EDC3, NOMO2,
SDCCAG8, IGSF1, TRABD2A, PCTP, IL3RA, RPIA, COX20, WFDC13, UFSP1, GRM2, LHX6, QRFPR, KISS1R, SPTB, FAM86B2, DPEP1, LOC124904542, GARIN6, H4C2, H2BC12, KY, LPIN3, MYZAP, CYP39A1, GGACT,
FOSL2, ANGPT4, ZNF853, CDNF, CIMAP2, C6orf163, PLEKHN1, BATF2, GEM, MOB3C, CEACAM19, PCDH12, AQP5, DCAF12L2, TFAP2E, EMX1, SERPINA5, SNX31, APBB1IP, FRAT1, SYTL5, SYT3, EXD1, EXOC2, CALCR,
ABCC8, SPDYE16, AGAP5, MOSPD2, XPO6, GOLGA5, NELFB, ZRSR2, TIGD1, SEMA6A, SYPL1, CRISPLD2, RPS6KA4, ESS2, IGSF5, RAB33A, CFAP410, IREB2, PAPPA2, PDE1C, ZNF654, CDC27, PPP5C, SPCS1, SNX2,
VMP1, BRSK2, ETF1, REL, GPHRB, PHKA1, LMBRD2, SLC61A1, RAB32, ESRP2, GAN, LSG1, LIMK2, GLIS1, FAHD2A, TBC1D31, BTBD18, SYT12, TTYH2, TOX2, PSTPIP2, RPL4, ERCC1, INMT, GLI3,
KIF6, GIT1, B4GAT1-DT, PHF21B, CHAF1A, KNDC1, NT5C, CD24, SMCO4, SELENOT, COX6B1, TSC22D1, DEAF1, FEZ2
